Organism: Homo sapiens
Source: Harmonizome dataset LINCS L1000 CMAP Chemical Perturbation Consensus Signatures
Set type: small molecule perturbation
Association: gene-small molecule associations by differential expression of gene following small molecule perturbation
Measurement: gene expression by L1000 assay

Increased expression (226):
UBA52, ANKRD49, UQCRH, COX6A1, GIT2, ZNF345, HSPB1, LDAF1, ITM2C, PRG2, MS4A3, MTUS2, MPO, GPBP1L1, IL1RAPL1, RNASE3, FAM117A, NDUFA1, GAL, TRAF3IP3, SNRPF, MTMR14, CREG1, UBE3C, S100A14,
EPS15L1, MYOG, RHOH, TRAF6, PDK2, CTSG, RPS20, SEC14L5, BIN2, SULT4A1, FMO5, DNAJB9, CEP104, CCRL2, ICAM1, NQO2, RETN, TAC3, RGS2, ELL, ATP5PD, SPRING1, ISCU, LILRA2, SERHL2,
LPAR2, IL17RA, BAG3, JOSD1, ALDH2, MYL4, MAPKAPK5-AS1, ZNF335, RNF10, TZMP1, EGOT, AZU1, TNNT2, MAP7D3, POLR2L, TNFAIP3, EIF4EBP1, RPL22, RIGI, PNRC1, ZNF394, BLVRB, PLAAT2, PADI2, RELB,
FAU, CA2, RPL27A, MAP2K5, ARMCX1, ANO10, PADI4, SLC1A1, ISG15, DBP, BCL11B, ACP6, AGO3, UFD1, OSER1, CRELD1, AJAP1, CLC, MANBA, MED17, NDUFB2, XKR8, FCER1G, YRDC, COPE,
MXI1, HP1BP3, PRDX1, LY9, IGSF1, KLHL21, DAD1, FYB1, KBTBD11, FAR2, PLAUR, ABI3BP, JMJD6, RGS16, IFITM3, STT3A, PLPBP, CRELD2, ATG12, EAF2, BEST2, VPS8, SEL1L3, COX8A, MZB1,
KCNE4, ERP44, SIRPB1, IGHMBP2, VAMP1, GOT1, IFI6, DMPK, GSTM4, RPS21, OSBPL1A, CHORDC1, IFIH1, CACYBP, KHSRP, HEXIM1, PDIA4, ABHD5, RNASE2, FKBP15, PPP1R15A, PHYHIP, BBOX1, CYLD, POLR2F,
SLC17A1, PCBP2, ECHDC2, SLC2A3, CCDC15, TP53BP2, RPS24, FICD, NEFM, SNRPD2, SLC39A14, DDOST, SLC28A3, FABP2, OAZ1, RABEPK, HYOU1, ATF3, KXD1, TOPORS, MS4A2, ATP6V1E1, USPL1, STARD13, HBS1L,
ACE2, KLHL26, LTA4H, CAMK2B, AKR1A1, SLC15A3, SOD1, AMPD3, ALKBH1, GREM1, COX6B1, ATP5MC2, SLC9A1, EI24, ZNF253, CTSV, AHSA1, TG, SIGLEC5, CYB5A, H2BC3, UQCR11, PPP6R3, OLFML2A, UGT2A3,
UNC5B, VILL, RNF130, RASGRP2, RPL9, GPR65, UAP1L1, SRPK3, DDX49, HOXC11, ABLIM1, ASNS, SERPINB2, CERT1, DLX2, TMEM147, JCHAIN, ABHD17B, CD68, QDPR, CCL20, HNRNPL, EPX, NDUFB8, HBEGF,
VWA5A

Decreased expression (232):
EFNB3, IRS1, METAP1, LALBA, PANK2, AKT1, GAPDHS, P3H4, DNALI1, FKBP10, NCALD, PGAP1, PTPRU, CCT6A, CAPZA1, TP53BP1, LYRM1, FBXO22, CBX3, GTF3C5, ARFIP1, LCMT2, MID1, SMAD2, ROPN1B,
DUS2, AQP6, ADCY1, BAZ2B, CSN2, TMX1, ELF5, SEMA3C, USP22, COQ3, C14orf93, PRKD1, GAA, FCN3, ASCC3, DLX6, TSSK2, TP53I3, SMAD6, MAP3K4, CCT6B, HADHA, ZNF629, C5orf15, PDHA2,
PTGIS, TTC19, MRTFB, AQP5, SMS, DKKL1, ZNF200, PRKAR1A, DDB2, ACSBG2, TSSK1B, MAP4K3, MRPL28, PAEP, IRF2, KDM4D, GNPTAB, POMT2, HNRNPR, FAAP24, NPAS2, APPBP2, ZNF587, ZBTB20, NUCKS1,
AMIGO2, PLA2R1, MRM2, SRBD1, ARHGEF5, APEX2, INSL4, DDX4, CACNG4, HMGN4, DNAJC17, PLXNB1, BABAM2, FAT2, TAS2R13, WWP2, ALMS1, TRAPPC13, BGN, GSDME, POLL, CARD14, IL13, TIA1, GTF2H4,
BLVRA, MPZL2, RASSF9, NECAB3, KIF2A, TASP1, MLANA, IL1R1, PRPS1L1, ZNF768, NEMF, PRPS2, ROBO1, SGSM2, ANKMY1, NUP43, GOLM1, CTSF, AFDN-DT, NFIB, PHLDA2, CYP3A5, METTL13, PSMC6, FGF20,
LSM6, NEDD4L, KHDRBS1, PPP4R1, TMEM74B, SYT13, SLC67A1, PRELP, SLC16A5, TMEM106B, SEC24B, CHST3, EXOSC7, LY75, LGALS14, RUFY1, UMPS, ZNF839, AGBL5, CIRBP, SYNRG, SERPINB13, SPG11, IGF1R, RABGGTA,
BRD9, EPB41L2, SMCP, PDE9A, EOGT, HCG9, RDH11, SHCBP1L, DCPH1, DPYSL3, GAS1, ABCA5, NECTIN2, TAF2, EFNA5, TBL2, ANXA4, LEPR, TMX4, ELAC2, C1QL1, PCNA, XPO1, LAMB3, TAX1BP3,
MANSC1, ZMPSTE24, SOHLH2, TIMM9, SPTBN2, ADH5, CCNI, WARS2, SEH1L, UPK1B, NRTN, SKIC2, MIOS, PRSS21, YTHDC2, GRIK2, RGS17, LGALS13, SEPTIN7, KRT17, HGFAC, SERPINB5, PIWIL2, NSD1, MUC1,
PARVB, WDR4, MTCL2, HPS5, SKIC3, SYT17, WWP1, PCDHB6, PPP1CB, VPS13C, CCDC40, FGF18, DYRK1B, EFHC1, ZMYM3, SCARB1, MTMR1, TECPR2, ACP2, FASTKD4, NAA50, PARP3, LMF1, CLSPN, CLBA1,
GPSM2, PPIEL, KCNJ10, PRKD3, HOXA10, THBS3, KLHDC2

Set: BRD-K21296995
